TNFRSF13C
Homo sapiens, CM4AI KOLF21J CRISPRi Gene Perturbation Atlas, Harmonizome

Up-regulated genes (251):
OTOP2, MS4A12, PCDHB6, H1-5, ELAVL4, GPAT3, RNF212, SERPINI2, TRPM8, CDH10, PRPF31, TMA7B, CSTL1, KCNE4, CD19, GOLGA8H, CLUL1, GLOD5, PLCD4, APOL3, LRRC73, OTUD5, WSCD2, DMRTC1, RUMY3,
H3-3A, ECM1, ARHGEF15, SLC25A41, STRIT1, CRX, MEIKIN, TFAP2E, ARHGEF38, MBOAT1, CRH, EXOC4, PRDM1, LY96, LRRN2, KRT86, NECTIN4, TMOD4, ENTPD1, SLC26A1, HTR7, GP1BA, ATP6V1E2, ANO10, LILRB3,
MEOX2, PPP4C, COL26A1, OLFML1, MUC6, MARCOL, ELFN2, TAS2R31, VSIG1, ARHGDIG, CLIP4, SPAST, ASCL2, HBA1, NME5, ODAD2, H3C14, BMP5, TMEM86B, FAM209A, SPINK4, PITX2, ATG4A, GPR83, PHOX2A,
UPF1, OR6N1, HYKK, PNPLA1, FAXDC2, EPDR1, C8orf48, C3orf22, DLX3, PNMT, TPPP, CIMAP1D, FKBP1C, GNA15, TRAF3IP3, PCDHAC1, C17orf113, MTIF2, ALPK2, C12orf71, PROC, IL12A, CABP5, LRRC8D, GJC2,
FGR, TBPL2, FRMPD1, RASAL3, MUC20, ARMH1, OR2A25, TMPRSS5, EVPLL, KLF2, MSR1, WDR93, RIPOR2, BHLHE41, TLR6, ACSL5, GSG1, MAGIX, ZPLD1, VASP, DLK1, SHE, LOC112694756, BRICD5, ATP6V0B,
STX17, VSIG10L2, OR51M1, OR52N2, CRYBA4, WRAP53, HS3ST6, EIF2S3B, PEAR1, ING5, GPR26, TM4SF19, DRD3, NOB1, GSDMA, MEIS1, TSR3, GOLGA6L4, EMILIN3, ESPNL, CALY, ZMYND10, PIGZ, CMAS, CKB,
ALPG, CTXND1, TACR2, ADK, TAPBPL, HYPK, LBHD1, RHCG, HINT1, NAT16, PADI6, CER1, INPP4A, SNTN, LETM1, PLEKHN1, AOC2, NT5C1A, F5, ABCB1, NT5DC4, CLDND2, ABHD15, PPIH, ATXN3,
TMEM31, SYCP3, CLEC7A, CCDC83, RGPD1, SMKR1, FGF4, TOGARAM1, TEKTL1, PKHD1L1, SHD, MSX1, IL22RA1, SPO11, FCRLB, CNTFR, OSM, PRSS22, TRPV6, PNMA8C, TRPV2, AGT, DUSP26, CYP2A6, ERMP1,
LOC122526780, NPAS4, WNT9B, CFAP126, CTAGE4, ATP13A4, APOBEC3G, PAX2, ARL13A, MMP3, MORN5, PLIN1, MYH13, CYP4V2, ZFP3, MINAR2, GH2, SH3TC2, RTL5, FAM240A, PGPEP1, SPATA17, SPRR2D, SLC25A34, CPHXL2,
RAB10, NUTM2F, MAS1, KRT17, SLC30A8, ERVFRD-1, PCDHGB4, SEC14L3, CCDC87, VWA3B, MS4A15, FBXL14, HGF, COL17A1, DES, GJA10, NR1I3, PEA15, PIWIL3, RASSF10, SP7, PEDS1, TGM6, GCKR, CTU2,
MUCL3
